Gene set: Captopril_NCI-H23
Species: Homo sapiens
Database: Harmonizome dataset Tahoe Therapeutics Tahoe 100M Perturbation Atlas
Description: Captopril perturbation in NCI-H23 cell line (Tahoe Therapeutics)
Set type: drug perturbation
Association: gene-drug perturbation associations by differential expression of gene following drug perturbation
Measurement: gene expression by RNA-seq

Increased expression (100):
- AKAP12 (A-kinase anchoring protein 12)
- ERRFI1 (ERBB receptor feedback inhibitor 1)
- YBX3 (Y-box binding protein 3)
- ITPR2 (inositol 1,4,5-trisphosphate receptor type 2)
- RAD51B (RAD51 paralog B)
- WSB1 (WD repeat and SOCS box containing 1)
- HERC4 (HECT and RLD domain containing E3 ubiquitin protein ligase 4)
- KDM2A (lysine demethylase 2A)
- GBE1 (1,4-alpha-glucan branching enzyme 1)
- TOP2A (DNA topoisomerase II alpha)
- NF1 (neurofibromin 1)
- KTN1 (kinectin 1)
- ERC1 (ELKS/RAB6-interacting/CAST family member 1)
- USP34 (ubiquitin specific peptidase 34)
- CSNK1A1 (casein kinase 1 alpha 1)
- MKI67 (marker of proliferation Ki-67)
- RPS3 (ribosomal protein S3)
- BIRC6 (baculoviral IAP repeat containing 6)
- ZCCHC7 (zinc finger CCHC-type containing 7)
- ANXA5 (annexin A5)
- TANC2 (tetratricopeptide repeat, ankyrin repeat and coiled-coil containing 2)
- VMP1 (vacuole membrane protein 1)
- MTHFD1L (methylenetetrahydrofolate dehydrogenase (NADP+ dependent) 1 like)
- BNIP3L (BCL2 interacting protein 3 like)
- CDK13 (cyclin dependent kinase 13)
- NIPBL (NIPBL cohesin loading factor)
- ERO1A (endoplasmic reticulum oxidoreductase 1 alpha)
- MKLN1 (muskelin 1)
- HDGF (heparin binding growth factor)
- NAP1L1 (nucleosome assembly protein 1 like 1)
- EHBP1 (EH domain binding protein 1)
- EML4 (EMAP like 4)
- RERE (arginine-glutamic acid dipeptide repeats)
- SETD5 (SET domain containing 5)
- CTTN (cortactin)
- ACTR2 (actin related protein 2)
- GNAI3 (G protein subunit alpha i3)
- AFF3 (ALF transcription elongation factor 3)
- EIF4G3 (eukaryotic translation initiation factor 4 gamma 3)
- RBM25 (RNA binding motif protein 25)
- ZFC3H1 (zinc finger C3H1-type containing)
- ANKRD12 (ankyrin repeat domain 12)
- ASH1L (ASH1 like histone lysine methyltransferase)
- XPO1 (exportin 1)
- FBXO11 (F-box protein 11)
- HSP90AA1 (heat shock protein 90 alpha family class A member 1)
- RAB7A (RAB7A, member RAS oncogene family)
- ITGB1 (integrin subunit beta 1)
- NFAT5 (nuclear factor of activated T cells 5)
- LRRFIP1 (LRR binding FLII interacting protein 1)
- PRRC2C (proline rich coiled-coil 2C)
- PRPF40A (pre-mRNA processing factor 40A)
- SET (SET nuclear proto-oncogene)
- ARL6IP1 (ARL6 interacting reticulophagy regulator 1)
- ITGA2 (integrin subunit alpha 2)
- COPA (coat protein complex I subunit alpha)
- BZW1 (basic leucine zipper and W2 domains 1)
- IMMP2L (inner mitochondrial membrane peptidase subunit 2)
- MORF4L2 (mortality factor 4 like 2)
- DCAF7 (DDB1 and CUL4 associated factor 7)
- PPP6R3 (protein phosphatase 6 regulatory subunit 3)
- ATP13A3 (ATPase 13A3)
- STC1 (stanniocalcin 1)
- PTMA (prothymosin alpha)
- TAS2R14 (taste 2 receptor member 14)
- RPL5 (ribosomal protein L5)
- HSPA8 (heat shock protein family A (Hsp70) member 8)
- RICTOR (RPTOR independent companion of MTOR complex 2)
- EGFR (epidermal growth factor receptor)
- CAPZB (capping actin protein of muscle Z-line subunit beta)
- YWHAE (tyrosine 3-monooxygenase/tryptophan 5-monooxygenase activation protein epsilon)
- NUFIP2 (nuclear FMR1 interacting protein 2)
- PDLIM5 (PDZ and LIM domain 5)
- PPFIA1 (PPFI scaffold protein A1)
- PRELID2 (PRELI domain containing 2)
- TPX2 (TPX2 microtubule nucleation factor)
- ITCH (itchy E3 ubiquitin protein ligase)
- LRCH3 (leucine rich repeats and calponin homology domain containing 3)
- AKAP9 (A-kinase anchoring protein 9)
- NBEAL1 (neurobeachin like 1)
- PPFIBP1 (PPFIB scaffold protein 1)
- ASAP1 (ArfGAP with SH3 domain, ankyrin repeat and PH domain 1)
- NFE2L1 (NFE2 like bZIP transcription factor 1)
- MBD5 (methyl-CpG binding domain protein 5)
- CAPRIN2 (caprin family member 2)
- CAVIN1 (caveolae associated protein 1)
- SERBP1 (SERPINE1 mRNA binding protein 1)
- FMNL2 (formin like 2)
- VCL (vinculin)
- PTK2 (protein tyrosine kinase 2)
- SBNO1 (strawberry notch homolog 1)
- VIM (vimentin)
- ARID2 (AT-rich interaction domain 2)
- RPS7 (ribosomal protein S7)
- EXOC4 (exocyst complex component 4)
- JMJD1C (jumonji domain containing 1C)
- TRIM33 (tripartite motif containing 33)
- TBC1D15 (TBC1 domain family member 15)
- SPAG9 (sperm associated antigen 9)
- GRAMD1B (GRAM domain containing 1B)

Decreased expression (100):
GAPDH, TMSB10, TFPI2, EEF2, EGR1, POTEF, ATP5F1B, RPL35A, HSP90B1, POLR2A, LOC112694756, RPS4X, PKM, YBX1, HSPA5, MYL12B, DDX17, ADAR, PABPC1, RPS21, LDHB, RPS15, SLC38A2, CANX, EIF4A1,
PAICS, PHLDA1, H1-0, SHC1, MATR3, CCNL1, RPLP1, PPDPF, ACTG1, RPLP0, DEK, TAPBP, GPHN, PFN1, ATP5F1E, RPS19, WNK1, RPL8, EIF4G2, PER1, HNRNPA1, RPS24, P4HB, KMT2D, CCT6A,
OLA1, GATAD2B, RPS23, MSH6, DPP9, BSG, AHNAK, CALR, RTN4, LGALS12, ACLY, UBB, FTH1, BRD2, CDV3, HCFC1, SRRM2, RPL27A, RLIM, GART, AGRN, KPNA4, RPL28, ATXN2L, PRRC2A,
RPL34, FOSL2, PTEN, SRSF3, IGF1R, XPR1, ZFAND5, HELLS, CCT4, RB1CC1, DHX9, UBC, BRD4, HNRNPH1, PPP2CA, CAMKMT, NUP155, MAP1LC3B, RPL27, HNRNPH3, MAGEA4, S100A11, YWHAG, HSPA4, PPIA
